# Sulfadiazine-1170 mg/kg in Water-Rat-Liver-3d

Organism: Rattus norvegicus
Source: Enrichr library DrugMatrix
Set type: genes differentially expressed in rat or human cells and tissues after a compound
Resource: https://ntp.niehs.nih.gov/drugmatrix/

Up-regulated or higher (304):
Rnf19a, Sert1, Txnip, Ugt2b15, Cp, Ppp4r3a, Sephs1, Nrbp2, Cyp3a18, Hacl1, Stbd1, Scp2, Rcl1, Ndufaf8, Depp1, LOC498277, Cnppd1, Selenop, Decr1, Cpq, Tmem14c, Ctsc, Rack1, Abtb2, Mgat4b,
Aifm1, Nlgn2, Fahd1, Kctd6, Marchf6, Pgrmc1, Slc40a1, Arap1, Akr1a1, C1s, Sult1e1, Aldh6a1, Clic2, Osbpl9, Rida, Nedd4, Apoa2, Nudt16, Use1, Amacr, Dram2, Cyb5a, Tbca, Ephx1, Psme2,
Sigmar1, Akr1c14, Chmp5, Ehhadh, Hsbp1, Lamp2, Adhfe1, Ctsl, Tmt1a, Arhgap8, Slc7a9, Nipsnap3a, Cyp3a9, Fmo3, Avpr1a, Ndfip1, Apoc1, Uso1, Rnd2, Rps15, Cul3, Abcb6, Plac8, Rps11, Dpys,
C13h1orf115, Rpsa, Kcna2, Hsd17b6, Pgap6, Arl1, Nit1, Ugp2, Cyp51, Rdh11, Abcb11, Zbtb7a, Mmp2, Cela1, Pck1, Cyp3a23-3a1, Mtarc1, Lmbrd1, C4bpb, Psmb10, Dhtkd1, Hprt1, Tle5, Igfbp3, Akr1d1,
Gc, Tmem205, Id3, Pxmp2, Rps6, Sdf2l1, Cept1, Phb2, Acox2, Slpi, H1f0, HSD3B, Oas1k, Vps51, Serping1, Aadat, Isca2, Irf7, Adh4, Cyp4f6, Med1, Dab2ip, Pon1, Psmd2, Tmem50a,
Dusp2, Map2k5, Pbld1, Snrnp27, UGT1A6, Npm1, Gk, Tacr1, Srsf5, Tm4sf4, Ppp1cb, Fundc1, Smad5, Creg1, Rpl10a, Anpep, Capn15, Atad1, RT1-Da, Alcam, Mat1a, Azgp1, C9, Fahd2a, Cstb,
Mrpl16, Rpl21, Wfdc2, Hadh, Glod5, Gjb1, Tsen34, Hao2, Enpp2, Map4k3, Selenbp1, Cyp2a2, Cd74, Rmdn3, Adra2b, Pah, Haao, Cmpk1, Acadm, Ece1, Kat2b, Alb, Kmo, Maob, Inhbe,
Rnase4, Tnf, Rbp1, Cdh1, Psma1, Ube2l6, Klkb1, Hp, RGD1565889, Mgat3, Mcee, Adora3, Gsta2, Nptxr, Pnp, Tmem126a, Otc, Cox7b, Ivd, Tmem134, Bckdhb, Ptger3, Sfr1, Stmp1, Fmo1,
Polg2, Wbp1l, LOC120101643, Banf1, Atp1b3, Dpyd, Mgst1, Rhoa, Glyatl2, Proc, Dmac1, Slc10a1, Apcs, Nit2, Mrps35, Cyp2e1, Rnf5, Cyp7a1, Zfp277, Perp, Ywhah, Pabir1, Inmt, Popdc2, Psme4,
Mrpl43, Sult2a1, Clu, Cyp2c11, Uox, CES5, Upb1, Helz2, Mgmt, Stac3, Abhd14b, Sccpdh, HIST1H4B, Plg, Adi1, Tmem256, Baat, Gnai3, Sft2d2, Anapc11, Bri3, Eif2s1, Acsl1, Serpind1, Cops4,
Slc27a2, Psmb3, Pecr, Pkdcc, Smim7, Mrpl9, Tmem176a, Tst, Echs1, Rpl12, Fndc3a, Hsd17b2, Foxa1, Nqo1, Ccl6, Rab17, Dnase1l3, Herpud1, Ugdh, Fmc1, Zfyve21, Usp18, Slc26a8, Emc3, Gstt3,
Gstm1, Smagp, Nsa2, Dmgdh, Cth, Pfdn5, C4bpa, Cmbl, Cdo1, Prdx1, Psmc4, Smim14, Acaa2, Prkd3, Slco1a1, Ube2b, Psma5, Csnk1d, Cyp2c6, Msmo1, Cd302, Rnaset2, Cmtr1, Rarres2, Sdc2,
Rpl10, RGD1564906, Rdh16, Hmga2

Down-regulated or lower (296):
Itm2c, Mrfap1, Fcgrt, Gne, Fth1, Vdac3, Vps25, Rpl6, Pdia3, G6pc1, Ppa1, Fabp1, Gamt, Bsg, Ran, Snrnp25, Mtor, Rbis, Gnb1, Nsdhl, Prdx2, Fads1, Abcc6, Srm, Shmt2,
Pgam1, Hspe1, Agxt2, Gabarap, Bkgd, Plin3, Mrps25, Nherf1, Timm23, Rpl29, Tln1, Lcat, Gys2, Dgat2, Msrb1, Immt, Fh, Os9, Ubl4a, Pgk1, Psmc1, Ninj1, Timm13, Tram1, Nrep,
Eif5b-ps1, Dcxr, Itih3, A2m, Cox5a, Furin, Guk1, As3mt, Psmg1, Ilk, Hrg, Anp32e, Plbd2, Tarbp2, Col18a1, Wdr83os, Ndufa5, Sub1, Urah, Pmvk, Apoa1, Eln, Kdelr2, Ldha, F10,
Cpn1, Grhpr, Tmed9, Dlat, Ldhal1, C18h18orf32, Mpst, Ndufb8, Acadvl, G0s2, Pon2, Fkbp11, Timm10, Atp5mc1, Acat1, Hikeshi, Creld2, Cope, LOC685548, Slc66a2, Fabp7, Ephx2, Eif3h, Mrps23, Ndufs7,
RGD1565157, Crym, Tsku, Pnrc1, Nme2, Pccb, Me1, Slc25a25, Npc2, Acy1, Rps10, Uqcrc2, Gmppa, Slc25a30, Myh9, Hadhb, Pttg1ip, Pklr, Sparc, Foxa2, Exosc4, Wsb2, Myadm, RGD1563521, Gbe1,
F5, Copa, C1qbp, Spp2, Grpel1, Ca3, Etfb, Lamp1, Osgin1, Ppcs, Usp5, Tgoln2, Smpd1, Sec11c, Mif, Masp2, Ibsp, Adh1c, Hmgn1, Hspa5, Atp5f1c, Rps3a, Snw1, Urod, Mdh2,
Psmb7, Cycs, Tmed7, Mbl1, Park7, Rnasek, Pdlim1, Tprg1l, Col4a1, Cyp2c22, Hpn, Wbp2, Snrpel1, Notch2, Ndufs2, Asgr1, Slc22a18, Ndufv2, Cideb, Gclm, Sdf4, Txn1, Cisd3, Dhrs3, Ndufb7,
Erp29, Itpa, Agt, Prodh2, Mtarc2, Vkorc1, Ppif, Btf3, Atp5f1d, Manf, Uqcrh, Cops9, Cfl1, Rps8, Zfp36l1, Tubb4b, Mpc1, Cyp1a2, Fgb, Cdv3l1, Psmd6, Tcp1, Mrps5, Gnpnat1, Eif2s2,
Oaf, Ssr2, Larp4b, Tpt1, Rpl39, Arg1, Aspg, C1qc, Atp5mc2, Sult1a1, Idi1, Aldh3a2, Stard10, Slc37a4, Flna, Sod1, Ftcd, Gchfr, Ttn, Pacc1, Atp5mc3, Fetub, Enpp3, Serpina3n, Tmem97,
Stmn1, P4hb, Lrpprc, Sf3b3, Esd, Serpina10, Ddc, Cebpa, Hspa8, Atp5f1a, Micos10, Nr1h3, Cxcl1, Acly, Tagln2, Dhdds, Hsd17b10, Itih4, Amfr, Atad3a, Rpl32, Serpina3c, Cd14, Afg3l2, Asgr2,
Vtn, Yipf1, Ndufb5, Egln1, Prph, Selenof, Rpl35a, Gsta3, Adtrp, Luc7l2, Zfand6, Eef1b2, Fasn, Apoe, Ndufa3, Slc16a1, Khk, C3, Gnmt, Acta2, Cpb2, Dio1, Cisd1, Ahcy, Sar1b,
Eif4a1, RGD1561181, Tmbim6, Serp1, Gclc, Macroh2a1, Tubb5, Dynll1, Rpl23, Swi5, Fam98a, Xylb, Aox1, Hnrnpk, Apoa5, Pemt, Mrpl15, Cuta, Psma6, Mal2, Samm50
